Organism: Homo sapiens
Source: CM4AI KOLF21J CRISPRi Gene Perturbation Atlas, Harmonizome

Up-regulated genes (235):
ABHD1, ACD, ADAMTS6, ADIRF, AGAP2, AJM1, AKAP14, AMIGO3, ANKRD63, APOL1, ARHGAP15, ASB11, ASB2, ASGR2, ATAD3B, ATP5MGL, ATXN2L, BMP3, BRDT, BRICD5, BSX, C10orf53, C11orf91, C1orf232, CARD16,
CBX7, CCDC154, CCL27, CDK14, CDK5R1, CDS1, CFAP126, CFC1, CGB7, CHRNA2, CIMAP1D, CIMIP6, CLCF1, CLIP4, CMPK2, CPA2, CRX, CX3CL1, CXCL14, CXorf58, CYP2D6, DBH, DDC, DDX53, DEPDC1,
DNAAF6, DRP2, EDAR, EFCAB9, EFEMP1, ELAVL4, ELFN2, ENOSF1, EOMES, EPGN, EPPIN, ERBB3, EVPL, EXOC3L4, FAM178B, FAM180A, FAM240C, FAXC, FCGR2A, FLI1, FN3K, FOXQ1, FUS, FZD1, GARIN1A,
GBX2, GCOM1, GNRHR, GOLGA6A, GOLGA8K, GPR149, HAMP, HARBI1, HBA1, HEATR9, HES2, HHATL, HHIPL2, HIC1, HOGA1, HPX, HRH1, IBSP, IGFL3, IHO1, IL11, IL17REL, IL32, INHBB, IRF4,
IRX4, IZUMO1, JAGN1, KANSL3, KBTBD4, KCNC2, KCND3, KCNH3, KCNJ8, KCNV1, KLF9, KMO, LHFPL7, LMNTD1, LRRN4, LRRTM2, LRTM1, LST1, MAEL, MAGED4, MAL, MAML3, MC4R, MCM4, MCRS1,
MEOX2, MFSD6L, MISP3, MLANA, MRPS26, MUC7, MYH6, MYLIP, MYZAP, NCOA5, NFAM1, NHLH1, NPIPB9, NUDT18, NUTM2F, NXPH4, OLAH, OOSP3, OR2A7, OR2L5, P2RY13, PALMD, PBOV1, PCDHGA3, PDCD1,
PDCD1LG2, PGRMC2, PHF3, PIAS4, PIGZ, PIM3, PITX2, PIWIL3, PLGLB2, PMP2, POTEF, PPIF, PPP1R3C, PRDM13, PRODH, PSD2, PSMF1, PWWP3B, RASSF10, RHAG, RHOJ, RNMT, RPS18, RPS27, RRP7A,
RUNDC3A, SAP18, SASH3, SCN2B, SCN4B, SCRG1, SEPTIN8, SERPINA1, SERPINE1, SGCG, SHISA3, SIDT2, SLC10A6, SLC25A12, SLC36A2, SMIM36, SPEF1, SPHK1, SPIB, SPMIP2, SPOCD1, SRSF10, SSTR5, STAB1, SV2C,
SVEP1, SYVN1, TBC1D3I, TEF, TEK, TEKT5, TESMIN, THEMIS, THPO, THSD7B, TMEM121B, TMPRSS3, TPBGL, TRAF3IP3, TRPM1, TSGA13, TSPAN1, TSPAN19, TTN, UBE2L5, UMOD, UNC13C, VASH2, VAV1, VMA21,
VSX2, VXN, WASF1, WDR64, WFDC10A, ZC2HC1B, ZFP41, ZNF507, ZNF529, ZNF761

Silenced gene: ERFL
